NPB
Homo sapiens, CM4AI KOLF21J CRISPRi Gene Perturbation Atlas, Harmonizome

Up-regulated genes (198):
A1CF, ABCC11, ACSM4, ACTG2, ADRA1B, AKAIN1, AKR7A3, ALAD, ALX1, AOX1, ARGLU1, ATP6V0D1, ATP8B4, BACE2, BANF2, BCAN, BEND7, BHLHA9, BHMT2, BPIFC, C13orf46, C18orf63, C1orf185, C4A, C5AR2,
C6, CBX8, CCDC127, CCDC70, CCL27, CD6, CD8B, CD9, CDC42EP4, CEACAM20, CEMP1, CES1, CES5A, CFAP57, CGB1, CISH, CLEC6A, CNR2, CRX, CTXND2, CYP26C1, CYP4A22, DCTN5, DNAH8, DNASE1L3,
ECM1, EFCAB3, EFNB2, EIF3CL, ELAVL4, ELL, ENDOU, ENPP7, EOMES, EPHB3, EPS8, ERAS, ETV3L, EXOG, EXTL1, FAM135B, FAM180B, FGF10, FGF8, FGR, FOXI2, FPR2, FRK, FTSJ3, FZD4,
GALNT15, GPR155, GPR52, H1-8, H2AC4, H2BC3, HBB, HEPACAM, HMGCS2, HORMAD2, HPGDS, IBA57, IGIP, IL17B, ITGB7, KCNV1, KCTD11, KHDC3L, KLHL41, LAMB3, LBX2, LMX1A, LOC124901449, LOXL4, LRRC31,
LRRC74A, LTF, LY6G6D, MAB21L4, MAEL, MAGI1, MAJIN, MARCHF5, MIA, MINAR2, MMP12, MOS, MS4A3, MSMB, MYBPC2, MYOZ2, NDRG1, NEUROD1, NGEF, NOTCH2NLC, NPY2R, NXPE1, OCM, OPN5, OR10A6,
OR4D2, PALB2, PAX4, PCDHA11, PCDHA9, PCDHAC1, PERM1, PF4V1, PHOX2A, PI4K2B, PLA2G5, PLGLB1, POT1, PPP1R3E, PRDM7, PRICKLE3, PRM1, PRRT1, PRRX1, PRSS21, PSD2, PSMD1, PTK2B, RAB7B, RABGAP1,
RETREG2, RGS9BP, RLBP1, RNF11, RPUSD3, SELE, SERPINB4, SLC35G6, SMIM10, SMIM22, SMLR1, SPDYE4, SPINK13, SPINK4, SRL, SSTR5, STRADA, STYXL2, SYT5, TAT, TCP11X2, TDRD9, TF, TFEC, THEM5,
TLX2, TLX3, TM4SF1, TMEM271, TMEM278, TMIGD3, TNFAIP8L2-SCNM1, TNFRSF13B, TRIM15, TRIM74, TTC31, TUBA3C, TUBA3D, UNKL, WDR87, WFDC10A, ZDHHC4, ZNF273, ZNF334, ZNF507, ZNF662, ZNF722, ZPLD1
